# Markers Present In Sst Tacstd2 GABAergic Neurons PMID26727548

Organism: Homo sapiens
Source: Enrichr library HDSigDB Human 2021
Set type: gene signatures collected for Huntington's disease research
Resource: https://www.hdinhd.org/

Genes (11):
ANO3 KLHL14 IRS4 CHRNB3 SGPP2 BRINP3 TRPV6 HTR2A CRH GRM3 PLA2G4A

Study: PMID:26727548
